BRD-K56596360_-666_A375_6.0_h_10.0_um
Homo sapiens, Harmonizome dataset LINCS L1000 CMAP Signatures of Differentially Expressed Genes for Small Molecules

Set type: small molecule perturbation
Association: gene-small molecule associations by differential expression of gene following small molecule perturbation
Measurement: gene expression by L1000 assay

Increased expression (6):
- ADM (adrenomedullin)
- CDKN2A (cyclin dependent kinase inhibitor 2A)
- GSTA1 (glutathione S-transferase alpha 1)
- GSTA4 (glutathione S-transferase alpha 4)
- MAP7 (microtubule associated protein 7)
- UPK1B (uroplakin 1B)

Decreased expression (9):
- 1060P11.3
- AZGP1 (alpha-2-glycoprotein 1, zinc-binding)
- CCL20 (C-C motif chemokine ligand 20)
- CCN1 (cellular communication network factor 1)
- FN1 (fibronectin 1)
- MT1M (metallothionein 1M)
- MYO1B (myosin IB)
- PDGFC (platelet derived growth factor C)
- WWC1 (WW and C2 domain containing 1)
